# THRB

Organism: Homo sapiens
Source: Harmonizome dataset LINCS L1000 CMAP CRISPR Knockout Consensus Signatures
Set type: gene perturbation
Association: gene-gene associations by differential expression of gene A following perturbation of gene B
Measurement: gene expression by L1000 assay

thyroid hormone receptor, beta. The protein encoded by this gene is a nuclear hormone receptor for triiodothyronine. It is one of the several receptors for thyroid hormone, and has been shown to mediate the biological activities of thyroid hormone. Knockout studies in mice suggest that the different receptors, while having certain extent of redundancy, may mediate different functions of thyroid hormone. Mutations in this gene are known to be a cause of generalized thyroid hormone resistance (GTHR), a syndrome characterized by goiter and high levels of circulating thyroid hormone (T3-T4), with normal or slightly elevated thyroid stimulating hormone (TSH). Several alternatively spliced transcript variants encoding the same protein have been observed for this gene. [provided by RefSeq, Jul 2008] (NCBI Entrez Gene Database, 7068)

Increased expression (250):
HBB CPVL TMT1A ZBTB18 HOXC6 LSM5 DNAJA3 SFRP1 DCXR PRDX2 LYZ FABP4 CD36 POLE2 BEX1 RPA3 PLN LGALS13 ELANE NRGN TXNDC9 ITGAE TMSB15A PTGER3 HELLS
MT1E C7 CDCA4 SPARC FBXO5 MDFIC MAOA FHL1 CA2 MGP CEBPA CST3 NPM3 RAD23B KLRB1 NRN1 HADHA FANCI RNF130 CXCL12 RNASE2 LMNB1 NMU CD200 CTSG
GINS1 TMX1 NDN CFD PDE2A SUCLG2 PRIM1 MS4A3 IGFBP2 GRB14 RBM3 RMI1 DCK CCNE2 EVI2A PPARG NME4 CCP110 THYN1 CHRDL1 BCHE VCAN CPOX COMMD8 TFDP1
PDIA3 MAD2L1 RAD51AP1 SLC6A8 PCNP OIP5 DLGAP5 ANXA6 DEFA4 IDH2 SAP30 PRKCB CRIP2 ZNF423 CIRBP SLC3A1 HS3ST1 PLPBP ASPN CXCL14 DCPH1 MNDA ESR1 SLC2A4RG CDC7
NCAPG2 MT1F SRGN PPP1R1A HSPA13 INSIG1 LRIG1 ARHGAP29 LIG1 NCAPD3 RNASEH2A ADH1B DHFR CKAP2 NIPSNAP2 SIVA1 SYNE2 EXOSC8 ARL6IP1 LTB B3GNT1 ATP5MC2 NDUFS4 GET1 PLSCR4
PRKAR2B NUCKS1 TNFAIP8 SNRNP25 TFPI PLOD2 CDC42 LSM3 SEC23A EAPP BIRC5 DPT DDHD2 F13A1 ARL3 GOLM1 PCLAF ITGB3BP RAB20 MYBL2 PXMP2 FASN METRN CCL19 OSBPL11
IFT52 POLR3K RFC5 LBR TBC1D9 CYP2B6 DPYD CLEC11A TNS1 MYBL1 ILK CISH PAN2 GEMIN2 TLR4 HPF1 NSL1 STOM NFIB SLC37A4 CLC CD302 RNF138 CCDC47 BMP4
RUVBL1 CADPS2 COX7B SPC25 LIPT1 ACAT2 MPO STMN1 ERLIN2 WDR82 SALL2 FZD6 NDUFAB1 ABHD10 TMEM126B ECHDC2 PRMT2 GPR183 E2F8 RDH11 ASH2L ATF1 SRPX ASF1B ERI2
KIF14 ATRAID PRPF4 LYVE1 GANAB RAD54B PBX1 HLA-DPA1 FAAH SREBF1 HNRNPA3 NDUFC1 TCFL5 H1-0 PLEK SHMT1 KIF15 TSPAN6 CLIC2 LST1 RPL36 LMO3 IMPA2 GLB1L2 RSBN1
SAMSN1 LSM6 NR2F2 MZT2A RLIG1 LTBP2 ENO2 SAXO6 IL6ST ADAM19 ICMT FXYD6 MELK ARG2 GINS2 MKI67 PFDN5 HHEX ELOVL6 GYPC PPA2 RASSF2 SORL1 CHSY1 PPP3CB

Decreased expression (249):
CHAC1, KRT14, HSPA1A, TM4SF1, PERP, DSP, MAP7, SIK1, ASS1, ATF3, TRIM29, KRT17, PEG10, KRT6A, SERPINB2, KLK11, AQP3, KRT16, GPRC5A, NRCAM, KLK10, CRYAB, CDKN1A, IFI27, RHOBTB3,
ECM1, S100A2, CXCL8, DNAJB2, ASNS, INPP4B, IER5, MAGEA3, LCN2, KRT5, SLPI, SPATS2L, SERPINB5, RND3, YBX3, PLK2, RELB, FTH1, CFB, CLTB, KRT23, PPP1R15A, TENT5A, EPS8L2, SLC7A5,
HMGCS1, SOX9, GADD45A, MX1, MVP, HSPA6, SERPINB1, CTSD, S100A11, TIPARP, KRT6B, SFN, JUNB, PHLDA2, CCN2, LYPD3, VEGFA, JUP, SLC7A11, KRT7, H2BC5, SLC3A2, TCTA, INHBA, SCGB2A1,
KLF6, STC2, TGFBI, GABRP, HSPA2, AHNAK2, WARS1, GRN, CP, IGFBP6, OLFML2A, PDZK1IP1, TNNC1, KLF5, CST1, MYOF, S100A10, PLXND1, INHBB, CKM, IL1RN, PARP12, SQSTM1, ZIC1, ZBED2,
AUTS2, BTF3P11, PRSS23, ANGPT1, MUC16, MET, LAMC2, MMP10, STK26, IFIT3, C1S, CEMIP, SERPINA1, FN1, GBP2, SCGB1D2, LAMB3, TTN, LIF, TP53I3, CRCT1, KRT19, SUPV3L1, KRT15, KYNU,
PKP1, ANXA1, GJA1, NEBL, DYNLL1, IFRD1, TCIRG1, CEBPB, KLHL41, HERC6, NAMPT, TNFRSF10B, ITGB4, IFIT1, CADM1, BAMBI, S100A7, BBOX1, CYP24A1, COL16A1, AKR1B10, AK1, MLLT3, SPATA20, PDLIM1,
PTN, PI3, TAX1BP3, CD59, CALB1, CXCL5, SPRR1B, IDO1, SH3BP4, SLC2A1, CALML3, SNAI2, NDRG1, DUSP10, NEU1, SWAP70, SMAD3, CXCL10, BHLHE41, DEPTOR, PCSK1, CSRP2, PLOD3, CXCL2, KRT13,
MARCHF6, PGBD5, IFI6, P3H2, ACTA1, MEIS1, EIF6, EPHA2, DHRS2, AGAP1, KLK6, KRT81, GPX2, PIP, LASP1, IL32, TUBB2B, DNAJC12, DKK1, TUBA4A, STC1, ISG15, SLC38A1, LYPD1, IFITM1,
C3, IRF6, TRIP6, RAI14, DNAJB1, PFKP, H2BC12, AKR1C2, TFRC, HSPH1, INAVA, TAPBP, GRIA2, MID1, OGT, RALA, TNS3, ADM, TUFT1, FABP5, MAGEA1, ZFAND5, CLIC5, MMP7, COCH,
PTPN7, LGALS9, ETHE1, SLC2A6, HTRA1, ISG20, DNAJA1, BECN1, CD55, DNAJC2, LMNA, VGLL4, PRAME, MYC, SCGB2A2, SDCBP, RALBP1, IGLL1, TNFRSF1A, ITPRID2, RALB, SRD5A1, MYL1, MARCKSL1

Link: https://ncbi.nlm.nih.gov/gene/7068
